Set: WEE1 DRUGINHIBITION HUMAN GSE38972 SAMPLE 2064
Species: Homo sapiens
Database: KEA3, kinase perturbations GEO library
Content: genes that change after a single kinase is perturbed (GEO study)

Genes (366):
CDK2AP1, TMA7, DYNLT3, PTDSS1, RBBP7, ATP6V0B, SELENOS, ABHD3, SEC31B, YWHAG, SNRPB, GLO1, COX5A, YWHAZ, ODC1, BOLA2, PCMT1, SOD1, MFSD1, PGAM1, TXNDC5, PDCD10, MTDH, ATP5F1A, BZW2,
HNRNPAB, DNAJB11, GNPNAT1, PTS, STRA13, PSMC1, RPL26L1, CD164, MRPL27, ZWINT, CFAP20, LXN, CCDC47, NDUFV2, HMGB1, ALDOA, PGM1, ITGAE, COXFA4, MRPL49, SLC39A10, TRMT5, ALDH1A3, ATP5MG, HMGN2,
KRT81, PRDX1, APOLD1, NOP10, POLR2H, F2RL1, RAD51AP1, COX16, HACD3, HMGN1, KPNB1, ATP6V0E1, RFC4, POP5, UFD1, CBX1, ATP5MF, PCNA, NAA38, PSMA4, PRSS3, GSTO1, FABP5, MANF, CYCS,
MIR1244-3, KDELR2, LYSET, POMP, FEN1, RAN, PTP4A2, CTSA, PDCL3P4, CKS2, ATP5MJ, NDUFC1, INHBB, DCTPP1, TIMM17A, PSMD2, HSP90AA1, TIMMDC1, CHMP2B, SLIRP, ANXA5, TMEM106C, PSMD1, NAA50, NDUFB9,
DKK1, CISD1, PSMB5, AP2S1, SRP19, PGRMC1, PGK1, STARD3NL, TOMM6, NPTN, TMEM45A, HAT1, SHLD2, EIF1AX, GCSHP5, SNRNP25, CTSC, MRPS6, UBE2N, TYMS, CCNH, VDAC2, SLC20A1, UBE2T, CHCHD3,
ATG3, ATP5PF, PAICS, SPCS1, COMMD8, C1QBP, SRGN, CMC2, DCT, ENO1, COPS5, INTS13, MICOS10, SPCS2P4, CCT2, CHAC2, GBE1, PPA1, ATOX1, PPIP5K2, DBI, UGDH, LAMTOR1, MRPL17, COX7B,
VAMP7, SNRPD1, MRPL13, TMED2, CD63, EIF2B1, MRPL33, MYDGF, S100A16, UQCRFS1, TSPAN13, NOP56, VDAC1, MT-ND2, CCT6A, RRM2, ERH, MDH1, DNAJA1, EIF4A3, CDC16, COX6C, TFRC, DAD1, SLBP,
MLANA, PHB1, FST, ASAH1, MRPS30, PTMAP5, SRP14, CORO1C, LUZP6, SPPL2A, ID3, GNG5, TMEM14A, NDUFA8, TMEM263, SERBP1, NDUFA12, LINC00520, DDX21, UQCR10, CSTB, PBK, HSPA1A, LAP3, PIR,
RPA2, MTHFD1, RARS1, MTERF3, MRPL32, TPI1, SUB1, TMSB4X, SLC19A2, TMX1, PTGES3, WDR82, PARK7, M6PR, TTC3, PSMB4, UBR7, HNRNPA2B1, UFC1, HDAC1, HSP90AB1, RAB5IF, KTN1, TMEM167A, NDUFA6,
VDAC3, NOP58, PHACTR1, TMEM126A, CACYBP, RNASEK, ID2, TUBG1, DDX39A, ENOPH1, ATP5MC1, CEP15, AFG3L2, ARPC1A, HPGD, CDKN3, NME1, CHCHD2, BLOC1S2, PNMA1, TCP1, AHSA1, PTMA, RGS2, ARF4,
ATP5PB, BZW1, BNIP3, SEC61G, IMPA1, PSMA7, TBCA, GTF3C6, VBP1, SPC25, PRDX6, SUCO, MRPS28, WSB2, TMEM14B, NDUFB4, UQCRQ, TCEAL9, SGK1, TXNDC17, LAPTM4B, ATP1B1, TMX2, PPIB, RAB1A,
PSMA6, GMNN, HSPE1, DNAJC9, ISOC1, STARD7, TRMT10C, SRP9, SNRPG, PSMG1, ATP5F1B, DDT, RAB27A, PSMD12, ID1, ZMPSTE24, PLSCR1, SHCBP1, GGCT, SLC45A2, ZNG1A, PSMC6, NDUFB2, NDUFS3, TXNRD1,
MAL2, ALYREF, IARS2, MLLT11, EIF2S1, KRT10, PFDN2, CHCHD1, PRDX4, SLC25A5, TIMCC, GET1, FH, TAGLN2, CAPN3, SEC13, SNRPF, CDC123, TMEM38B, MRPL18, PLS3, HSPA8, PCLAF, AP3S1, HIGD1A,
COA6, ATP1B3, ATP5F1C, LUM, BCAP31, HMGN3, PSMD14, TIMM21, TOMM5, HSPH1, MITF, ADI1, TPRKB, UBL5, ANXA7, SLC25A32, MMADHC, TMCO1, NDUFS5, ELOC, PPIF, RRM1, PMEL, H4C3, TOMM22,
ISG15, CDK4, DHX15, FAM162A, NDUFAB1, NEFL, PSMA1, HSPA1B, OST4, SELENOK, MRPL3, ACADM, CIAO2A, ATP5MC3, SRSF9, NAA20
